# LJP006 A375 24H-PI-103-0.37

Organism: Homo sapiens
Source: Enrichr library LINCS L1000 Chem Pert
Set type: genes differentially expressed after treatment with a drug or compound
Resource: https://clue.io/

Up-regulated or higher (144):
- ABCC3 (ATP binding cassette subfamily C member 3)
- ADIRF (adipogenesis regulatory factor)
- AHNAK2 (AHNAK nucleoprotein 2)
- AKAP12 (A-kinase anchoring protein 12)
- ALCAM (activated leukocyte cell adhesion molecule)
- ALG13 (ALG13 UDP-N-acetylglucosaminyltransferase subunit)
- ANKRD10 (ankyrin repeat domain 10)
- ANXA4 (annexin A4)
- ASS1 (argininosuccinate synthase 1)
- ATP5MC2 (ATP synthase membrane subunit c locus 2)
- ATP9A (ATPase phospholipid transporting 9A)
- BHLHE41 (basic helix-loop-helix family member e41)
- C14orf132 (chromosome 14 open reading frame 132)
- CAMK2N1 (calcium/calmodulin dependent protein kinase II inhibitor 1)
- CAMLG (calcium modulating ligand)
- CAPN3 (calpain 3)
- CCNB1IP1 (cyclin B1 interacting protein 1)
- CD55 (CD55 molecule (Cromer blood group))
- CEMIP (cell migration inducing hyaluronidase 1)
- CHI3L1 (chitinase 3 like 1)
- CIAO3 (cytosolic iron-sulfur assembly component 3)
- CLIC5 (CLIC family member 5)
- COL14A1 (collagen type XIV alpha 1 chain)
- COMP (cartilage oligomeric matrix protein)
- CSNK2A2 (casein kinase 2 alpha 2)
- CTSK (cathepsin K)
- CXADR (CXADR cell adhesion molecule)
- CXCL2 (C-X-C motif chemokine ligand 2)
- CYFIP2 (cytoplasmic FMR1 interacting protein 2)
- DIAPH2 (diaphanous related formin 2)
- DNAJC6 (DnaJ heat shock protein family (Hsp40) member C6)
- DUSP3 (dual specificity phosphatase 3)
- EFNA1 (ephrin A1)
- EIF2S3 (eukaryotic translation initiation factor 2 subunit gamma)
- EIF4B (eukaryotic translation initiation factor 4B)
- EPS8 (EGFR pathway substrate 8, signaling adaptor)
- FHIT (fragile histidine triad diadenosine triphosphatase)
- GAB2 (GRB2 associated binding protein 2)
- GBP2 (guanylate binding protein 2)
- GCC2 (GRIP and coiled-coil domain containing 2)
- GDF15 (growth differentiation factor 15)
- GLS (glutaminase)
- GOLGA8A (golgin A8 family member A)
- GPNMB (glycoprotein nmb)
- GRB7 (growth factor receptor bound protein 7)
- GREM1 (gremlin 1, DAN family BMP antagonist)
- GSDMB (gasdermin B)
- GSN (gelsolin)
- H2AC25 (H2A clustered histone 25)
- H2BC12 (H2B clustered histone 12)
- HDAC9 (histone deacetylase 9)
- HEXA (hexosaminidase subunit alpha)
- HIGD2A (HIG1 hypoxia inducible domain family member 2A)
- HLA-DPA1 (major histocompatibility complex, class II, DP alpha 1)
- HLA-DPB1 (major histocompatibility complex, class II, DP beta 1)
- HLA-DQA1 (major histocompatibility complex, class II, DQ alpha 1)
- HLA-DRA (major histocompatibility complex, class II, DR alpha)
- HLA-E (major histocompatibility complex, class I, E)
- HMGA1 (high mobility group AT-hook 1)
- HMGA2 (high mobility group AT-hook 2)
- HTRA1 (HtrA serine peptidase 1)
- IGBP1 (immunoglobulin binding protein 1)
- IGF2R (insulin like growth factor 2 receptor)
- IMPDH2 (inosine monophosphate dehydrogenase 2)
- INHBA (inhibin subunit beta A)
- IRS2 (insulin receptor substrate 2)
- ISG20 (interferon stimulated exonuclease gene 20)
- ITPR3 (inositol 1,4,5-trisphosphate receptor type 3)
- JUP (junction plakoglobin)
- KIAA0753 (KIAA0753)
- KRT20 (keratin 20)
- KRT7 (keratin 7)
- LAMP2 (lysosome associated membrane protein 2)
- LETMD1 (LETM1 domain containing 1)
- LINC00342 (long independently transcribed non-coding RNA 342)
- LITAF (lipopolysaccharide induced TNF factor)
- LRPPRC (leucine rich pentatricopeptide repeat containing)
- LTB (lymphotoxin beta)
- MAFF (MAF bZIP transcription factor F)
- MAP2K5 (mitogen-activated protein kinase kinase 5)
- MET (MET proto-oncogene, receptor tyrosine kinase)
- MMP1 (matrix metallopeptidase 1)
- MVP (major vault protein)
- MXI1 (MAX interactor 1, dimerization protein)
- NEAT1 (nuclear paraspeckle assembly transcript 1)
- NELL2 (neural EGFL like 2)
- NMNAT2 (nicotinamide nucleotide adenylyltransferase 2)
- NOP53 (NOP53 ribosome biogenesis factor)
- NPC1 (NPC intracellular cholesterol transporter 1)
- NPC2 (NPC intracellular cholesterol transporter 2)
- NPDC1 (neural proliferation, differentiation and control 1)
- NT5E (5'-nucleotidase ecto)
- OGT (O-linked N-acetylglucosamine (GlcNAc) transferase)
- OPTN (optineurin)
- ORAI3 (ORAI calcium release-activated calcium modulator 3)
- PBXIP1 (PBX homeobox interacting protein 1)
- PERP (p53 apoptosis effector related to PMP22)
- PLAU (plasminogen activator, urokinase)
- PLEKHA5 (pleckstrin homology domain containing A5)
- PRUNE2 (prune homolog 2 with BCH domain)
- PYGB (glycogen phosphorylase B)
- QARS
- RBKS (ribokinase)
- RETREG1 (reticulophagy regulator 1)
- RGS10 (regulator of G protein signaling 10)
- RIOK3 (RIO kinase 3)
- RPL22 (ribosomal protein L22)
- RPL28 (ribosomal protein L28)
- RPL36 (ribosomal protein L36)
- RSL1D1 (ribosomal L1 domain containing 1)
- RSRP1 (arginine and serine rich protein 1)
- RTN1 (reticulon 1)
- RUBCNL (rubicon like autophagy enhancer)
- SAMD4A (sterile alpha motif domain containing 4A)
- SAT1 (spermidine/spermine N1-acetyltransferase 1)
- SLC25A14 (solute carrier family 25 member 14)
- SLC25A6 (solute carrier family 25 member 6)
- SLC67A1 (solute carrier family 67 member 1)
- SNHG32 (small nucleolar RNA host gene 32)
- SOD2 (superoxide dismutase 2)
- SPOCK1 (SPARC (osteonectin), cwcv and kazal like domains proteoglycan 1)
- SPON1 (spondin 1)
- SQSTM1 (sequestosome 1)
- SSPN (sarcospan)
- STK39 (serine/threonine kinase 39)
- SULF1 (sulfatase 1)
- SYBU (syntabulin)
- TAF1D (TATA-box binding protein associated factor, RNA polymerase I subunit D)
- TCEAL4 (transcription elongation factor A like 4)
- TCF25 (TCF25 ribosome quality control complex subunit)
- TFPI2 (tissue factor pathway inhibitor 2)
- THBS3 (thrombospondin 3)
- TIMM9 (translocase of inner mitochondrial membrane 9)
- TM4SF1 (transmembrane 4 L six family member 1)
- TMEM135 (transmembrane protein 135)
- TNFRSF10B (TNF receptor superfamily member 10b)
- TPP1 (tripeptidyl peptidase 1)
- TSC22D1 (TSC22 domain family member 1)
- TSPAN4 (tetraspanin 4)
- VAT1 (vesicle amine transport 1)
- VEGFA (vascular endothelial growth factor A)
- VPS13C (vacuolar protein sorting 13 homolog C)
- WDR45 (WD repeat domain 45)
- ZNF277 (zinc finger protein 277)

Down-regulated or lower (127):
RGS2, GTSE1, SHCBP1, RHOB, NCAPG, HSPA14, MELK, MCM4, KIF20A, TCF4, CENPF, SLC26A2, GINS2, TIMELESS, H2AX, TRA2B, STK17B, BUB1B, PDIA3, EIF4E, RRM2, ZWINT, CCNA2, SKP2, TYMS,
CYB5A, CDC6, HS3ST1, SRC, GINS1, PSMD1, NES, ASPM, MAD2L1, SPC25, TACC1, CDKN3, HSPA1A, ATAD2, USP14, RHOH, SRGN, LSM1, RBP1, CIT, NUSAP1, AMD1, ANP32E, TMPRSS11E, CDC25A,
MLLT11, SLC16A3, CENPE, KIF18B, TUBB3, CCNF, OIP5, TUBB6, DTL, GLIPR1, TSPAN13, EPHX1, ASF1A, H2AZ1, CTSZ, CEP55, DLGAP5, MCM10, HSPA5, WNT5A, ITGAE, TPX2, MEF2C, FEN1, ADM,
AKAP7, SAMSN1, CDK1, TUBG1, AURKA, SNRNP25, POLE2, PBK, LCP1, TUBB2A, LMNB2, TFF3, KIF11, IGFBP2, FABP4, KIF14, YKT6, FGFR3, PROM1, SFPQ, NEK2, EFHD1, ASF1B, PODXL, CCND3,
COL1A2, ENPP2, TMPO, SELENOT, NLRP2, FOXM1, SUV39H1, ECI2, ESPL1, TUBB4B, SRSF3, DDIT4, BUB1, CDC20, ITM2A, TGFB1, BIRC5, CDC42, HMGB2, MSX1, LMNB1, GSTP1, TRIP13, RBX1, TOP2A,
KCNE4, NCAPG2
